Organism: Homo sapiens
Source: Enrichr library RNAseq Automatic GEO Signatures Human
Set type: genes differentially expressed between conditions of a GEO RNA-seq study

Up-regulated or higher (250):
ACKR3, ACTN2, ADAMTS10, ADAMTSL4, ADGRE2, ADIRF, ALDH4A1, ALPK2, ANGPTL8, AP000769.1, APOC2, APOH, APOL6, ASS1, ATP5MC2, ATXN3, AVPI1, B2M, BIRC3, BNIP3P1, BTN3A1, C1orf21, C1QL1, C1R, C1S,
C2, C3, C4A, C4B, C4BPA, C4BPB, C4B_2, C5, C8B, CAMK4, CASP1, CBX5, CD55, CD70, CD9, CDH3, CDH5, CDK10, CDKN1C, CES1, CFB, CFI, CHAC1, CHADL, CHTF18,
CLDN7, COL15A1, COL3A1, COL5A3, COL6A2, COL7A1, CPT1A, CRIP3, CROCC2, CTC-575D19.1, CTD-2063L20.1, CTSD, CTSF, CXCL2, CYBRD1, DES, DHTKD1, DNAJA4, DPEP1, DUSP23, EEF1A1P14, EEF1A1P5, EFEMP1, EFTUD2, ELFN2,
EML2, ENOX1, ESRP1, F7, FBN1, FCGR2A, FHL1, FMNL1, FOXF1, FUT2BP, FZD4, GABRE, GABRP, GAL, GALNT2, GAS6, GNAL, GPX3, GRAMD2A, H2AC25, HHIPL2, HK1, HLA-B, HLA-C, HLA-F,
HMG20B, HOXB5, HP, HPR, HR, IFITM1, IFITM2, IFITM3, IGFBP3, IGSF3, IL6, INO80B-WBP1, INSIG1, IRS2, ITGB1P1, ITIH3, ITIH4, ITPKB, JAG2, JAK3, JPH1, JPH2, JUNB, KANK4, KCNIP3,
KCNK1, KCNMB4, KCNN4, KIF26A, KNDC1, KRT14, LAMP3, LCN2, LDLRAD1, LDLRAD4, LRG1, LY6E, MFSD2A, MGAT4A, MID1, MME, MOXD1, MTARC2, MTRNR2L4, N4BP3, NEURL1B, NIBAN1, NINJ2, NOS2, NOX5,
NR1H4, NRG2, NXPH4, OCIAD2, OSBPL1A, OTUD1, PAG1, PAPPA, PCNX2, PCOLCE2, PDK4, PIP5KL1, PITX2, PLA2G2A, PLA2G4A, PLAAT3, PLPP2, PNLIPRP2, PRAME, PRAP1, PROS1, PRSS22, PRSS30P, PSCA, RAB3IL1,
RASIP1, RHOV, RNF150, RP11-112J1.1, RP11-159J3.1, RP11-364L4.1, RP11-564A8.4, RP11-572P18.1, RP11-761N21.2, RP4-559A3.7, RP5-862P8.2, RP5-966M1.6, RPL12P28, RPL13P12, RPL15P3, RPL3P4, RTL6, S100P, SAA1, SAA2, SAA2-SAA4, SCN3A, SERPINA1, SERPINB3, SERPINC1,
SERPINF1, SERPING1, SFI1, SHBG, SIK1, SLC19A3, SLC22A15, SLC25A27, SLC2A13, SLC43A3, SLC44A3-AS1, SLC6A15, SLC7A8, SLIT2, SMOC1, SNED1, SOCS3, SOD2, SRGN, STARD8, SYN3, SYNE3, SYT17, TACC1, TBXA2R,
TC2N, TCEAL3, TEAD1, TENT5C, TGM2, TLCD2, TLE2, TNFAIP2, TNFSF9, TPD52L1, TPM2, TRIM50, TRIM69, TSPO, TWIST2, UBD, VEGFC, VWA5A, VWF, WFDC1, WIPF1, XK, XPNPEP2, ZNF367, ZNF862

Down-regulated or lower (250):
AATF ABCB1 ABLIM1 ABR AC005077.14 AC129778.2 ACRV1 AKAP12 ALKBH8 ALLC ALOXE3 ANKRD20A5P ANTXR2 AP002884.2 AQP7P1 AQP7P2 ARB2BP AREG ARHGAP40 ARL14 ARRB1 ASB2 ATP8A2 AUP1 BAAT
BAZ2B BCL10 BEND7 BEX1 BHLHE41 BRF2 BRINP2 C11orf68 CAMSAP3 CAPN8 CASP3 CCAR1 CCDC181 CCDC88A CCNJL CDR2L CDX2 CHFR CIDEB CLCF1 CLDN6 CMTM3 CRABP2 CRNKL1 CSGALNACT2
CTD-2547E10.6 CTHRC1 CTNNBL1 DBNDD2 DEF6 DNTTIP1 DNTTIP2 DOCK3 DPF3 DSC2 DST DUXAP9 EHD4 EIF2B2 ELF1 EPHB1 EPS8 ESAM EXOC6B F2RL1 FAM89A FIGN FIP1L1 FOSL1 FP325317.1
FUT8 GALNT10 GASK1B GPATCH4 GPR55 GPRC5D H2BC8 H3C6 H4C5 HAUS2 HCG4B HGS HNRNPCP1 IL11 IMPDH1P10 INA INHBB INPP1 ITGA10 KAAG1 KBTBD8 KCNF1 KCNH2 KIAA1217 KIAA1671
KIF16B KLRC2 KPNA7 KRT15 KRT19 LAD1 LCK LHX5 LIN28B LRRC41 LTBP1 MAPK8IP1 MARCKS MEIOB MET MGAM MGARP MIX23 MOB4 MPHOSPH8 MRGPRX4 MRPL38 MRPL44 MRPS10 MRPS18A
MTRF1L MXRA8 NAA30 NABP1 NES NEXN NFKBIB NGDN NOL9 NOXO1 NR0B1 NSUN5 NTSR1 ODAM OR4F3 P2RY4 PALD1 PARP4 PCDHGB3 PCYT1B PDRG1 PEG10 PFDN1 PGGT1B PGM2L1
PHLDA1 PHLDA3 PLAU PLB1 PLCB1 PLCH2 PLEKHH1 PPP1R12A PPP1R1C PRH1 PRKG2 PTBP1P PTHLH PTMS RAE1 RASGRF2 RCHY1 RCL1 RIMKLA RIPPLY3 RNF144B RNF40 RNF6 RP1-34B20.21 RP11-106M3.2
RP11-1221G12.2 RP11-178C3.1 RP11-236F9.2 RP11-381O7.3 RP11-407P15.1 RP11-468E2.2 RP11-520B13.8 RP11-574E24.3 RP5-875H3.2 RP9 RPF1 RRN3 RRP12 RSPRY1 S100A16 S100A2 SBK3 SCGN SH2D5 SH3RF2 SIPA1L1 SLC2A1 SLC2A8 SLC38A11 SLC6A11
SLC9A1 SLX9 SOCS2 SOHLH1 SOX4 SP110 SPATA12 SPATS2L SPOCK2 SPRED1 STX3 SVIL TANGO6 TEP1 TET3 TEX15 TIMCC TMEM204 TOMM34 TRIM24 TUBA1A TYW3 UACA UBASH3B UGT2B7
UNC13D USP13 VAV3 VGF VPS25 VPS37B WDFY3 WDR20 WDR43 WFDC3 XPO4 ZCCHC3 ZFR ZNF480 ZNF556 ZNF593 ZNF614 ZNF616 ZNF703 ZNF771 ZNF837 ZNF845 ZP3RP ZSCAN12P1 ZSWIM5

Gene set: Hep G2 Overexpressing Eftud2 GSE154438 1
Study: GSE154438
